Organism: Homo sapiens
Source: Harmonizome dataset Tahoe Therapeutics Tahoe 100M Perturbation Atlas
Set type: drug perturbation
Association: gene-drug perturbation associations by differential expression of gene following drug perturbation
Measurement: gene expression by RNA-seq

Increased expression (100):
- MEST (mesoderm specific transcript)
- NPM1 (nucleophosmin 1)
- PTMA (prothymosin alpha)
- HSP90AB1 (heat shock protein 90 alpha family class B member 1)
- HSP90AA1 (heat shock protein 90 alpha family class A member 1)
- BNIP3 (BCL2 interacting protein 3)
- CALR (calreticulin)
- RPS2 (ribosomal protein S2)
- PABPC1 (poly(A) binding protein cytoplasmic 1)
- EIF4B (eukaryotic translation initiation factor 4B)
- DNAJC5 (DnaJ heat shock protein family (Hsp40) member C5)
- RPL3 (ribosomal protein L3)
- VEGFA (vascular endothelial growth factor A)
- TOP2B (DNA topoisomerase II beta)
- EIF4A1 (eukaryotic translation initiation factor 4A1)
- RPS12 (ribosomal protein S12)
- YBX1 (Y-box binding protein 1)
- SMC1A (structural maintenance of chromosomes 1A)
- HSP90B1 (heat shock protein 90 beta family member 1)
- SRSF11 (serine and arginine rich splicing factor 11)
- ENO1 (enolase 1)
- LINGO2 (leucine rich repeat and Ig domain containing 2)
- PDIA6 (protein disulfide isomerase family A member 6)
- DYRK1A (dual specificity tyrosine phosphorylation regulated kinase 1A)
- MED13L (mediator complex subunit 13L)
- CANX (calnexin)
- HNRNPR (heterogeneous nuclear ribonucleoprotein R)
- TNIP1 (TNFAIP3 interacting protein 1)
- YAP1 (Yes1 associated transcriptional regulator)
- APP (amyloid beta precursor protein)
- SPTBN1 (spectrin beta, non-erythrocytic 1)
- EIF3A (eukaryotic translation initiation factor 3 subunit A)
- ITGAV (integrin subunit alpha V)
- TMSB4X (thymosin beta 4 X-linked)
- MATR3 (matrin 3)
- TPM3 (tropomyosin 3)
- AHNAK (AHNAK nucleoprotein)
- FTL (ferritin light chain)
- HSPA8 (heat shock protein family A (Hsp70) member 8)
- FMNL2 (formin like 2)
- RBM39 (RNA binding motif protein 39)
- CABIN1 (calcineurin binding protein 1)
- ID2 (inhibitor of DNA binding 2)
- WDR45B (WD repeat domain 45B)
- RPS3 (ribosomal protein S3)
- ACSL3 (acyl-CoA synthetase long chain family member 3)
- HNRNPM (heterogeneous nuclear ribonucleoprotein M)
- HSPD1 (heat shock protein family D (Hsp60) member 1)
- EZR (ezrin)
- PLEKHA4 (pleckstrin homology domain containing A4)
- ROCK2 (Rho associated coiled-coil containing protein kinase 2)
- MLLT10 (MLLT10 histone lysine methyltransferase DOT1L cofactor)
- RPL4 (ribosomal protein L4)
- PEX3 (peroxisomal biogenesis factor 3)
- ARL6IP1 (ARL6 interacting reticulophagy regulator 1)
- POLR2B (RNA polymerase II subunit B)
- NFYA (nuclear transcription factor Y subunit alpha)
- SET (SET nuclear proto-oncogene)
- CHD3 (chromodomain helicase DNA binding protein 3)
- PARP8 (poly(ADP-ribose) polymerase family member 8)
- HNRNPDL (heterogeneous nuclear ribonucleoprotein D like)
- RPL37A (ribosomal protein L37a)
- POTEF (POTE ankyrin domain family member F)
- DST (dystonin)
- SUPT16H (SPT16 homolog, facilitates chromatin remodeling subunit)
- FXR1 (FMR1 autosomal homolog 1)
- ADAM17 (ADAM metallopeptidase domain 17)
- NR2F1 (nuclear receptor subfamily 2 group F member 1)
- PDCD4 (programmed cell death 4)
- PTPN12 (protein tyrosine phosphatase non-receptor type 12)
- ATRX (ATRX chromatin remodeler)
- RSRC2 (arginine and serine rich coiled-coil 2)
- ID3 (inhibitor of DNA binding 3)
- DENR (density regulated re-initiation and release factor)
- HSPA9 (heat shock protein family A (Hsp70) member 9)
- BCAP31 (B cell receptor associated protein 31)
- EPRS1 (glutamyl-prolyl-tRNA synthetase 1)
- AKAP12 (A-kinase anchoring protein 12)
- AHCTF1 (AT-hook containing transcription factor 1)
- YTHDC1 (YTH N6-methyladenosine RNA binding protein C1)
- EEF2 (eukaryotic translation elongation factor 2)
- RPS7 (ribosomal protein S7)
- PDE4B (phosphodiesterase 4B)
- LUC7L3 (LUC7 like 3 pre-mRNA splicing factor)
- HLTF (helicase like transcription factor)
- NDUFB8 (NADH:ubiquinone oxidoreductase subunit B8)
- BIRC6 (baculoviral IAP repeat containing 6)
- MYL6 (myosin light chain 6)
- DYNC1H1 (dynein cytoplasmic 1 heavy chain 1)
- LOC102724023 (glutamine amidotransferase class 1 domain containing 3B)
- EIF4G2 (eukaryotic translation initiation factor 4 gamma 2)
- HPRT1 (hypoxanthine phosphoribosyltransferase 1)
- P4HA1 (prolyl 4-hydroxylase subunit alpha 1)
- NARS1 (asparaginyl-tRNA synthetase 1)
- FBL (fibrillarin rRNA 2'-O-methyltransferase)
- TAC4 (tachykinin precursor 4)
- PDS5B (PDS5 cohesin associated factor B)
- DLGAP5 (DLG associated protein 5)
- EYA1 (EYA transcriptional coactivator and phosphatase 1)
- GTF3C3 (general transcription factor IIIC subunit 3)

Decreased expression (100):
- GAPDH (glyceraldehyde-3-phosphate dehydrogenase)
- PRKG1 (protein kinase cGMP-dependent 1)
- HMGA2 (high mobility group AT-hook 2)
- PDE4D (phosphodiesterase 4D)
- IMMP2L (inner mitochondrial membrane peptidase subunit 2)
- TPK1 (thiamin pyrophosphokinase 1)
- BCAS3 (BCAS3 microtubule associated cell migration factor)
- PEG10 (paternally expressed 10)
- TEAD1 (TEA domain transcription factor 1)
- LPP (LIM domain containing preferred translocation partner in lipoma)
- SCD (stearoyl-CoA desaturase)
- TUBB (tubulin beta class I)
- PDE10A (phosphodiesterase 10A)
- FBXL7 (F-box and leucine rich repeat protein 7)
- MEOX2 (mesenchyme homeobox 2)
- ZFAND3 (zinc finger AN1-type containing 3)
- THSD4 (thrombospondin type 1 domain containing 4)
- ERBIN (erbb2 interacting protein)
- KDM5B (lysine demethylase 5B)
- FN1 (fibronectin 1)
- PTK2 (protein tyrosine kinase 2)
- RAB7A (RAB7A, member RAS oncogene family)
- ZBTB20 (zinc finger and BTB domain containing 20)
- CUX1 (cut like homeobox 1)
- RPS6 (ribosomal protein S6)
- SOX6 (SRY-box transcription factor 6)
- EXOC4 (exocyst complex component 4)
- VIM (vimentin)
- TCF12 (transcription factor 12)
- GPHN (gephyrin)
- CMSS1 (cms1 ribosomal small subunit homolog)
- MKLN1 (muskelin 1)
- TSHZ2 (teashirt zinc finger homeobox 2)
- NIPBL (NIPBL cohesin loading factor)
- HMGA1 (high mobility group AT-hook 1)
- AFF4 (ALF transcription elongation factor 4)
- SBF2 (SET binding factor 2)
- ARID1B (AT-rich interaction domain 1B)
- RANBP17 (RAN binding protein 17)
- DIAPH3 (diaphanous related formin 3)
- RAD51B (RAD51 paralog B)
- DDX17 (DEAD-box helicase 17)
- ARID2 (AT-rich interaction domain 2)
- PHIP (PHIP subunit of CUL4-Ring ligase complex)
- TULP4 (TUB like protein 4)
- SENP6 (SUMO specific peptidase 6)
- NSMCE2 (NSE2 SUMO ligase component of SMC5/6 complex)
- AKAP13 (A-kinase anchoring protein 13)
- CTNNA1 (catenin alpha 1)
- HDAC8 (histone deacetylase 8)
- MAP1B (microtubule associated protein 1B)
- SPAG9 (sperm associated antigen 9)
- EGFR (epidermal growth factor receptor)
- IER3 (immediate early response 3)
- EXT1 (exostosin glycosyltransferase 1)
- FUS (FUS DNA/RNA binding protein)
- HMGB1 (high mobility group box 1)
- GMDS (GDP-mannose 4,6-dehydratase)
- AGO3 (argonaute RISC catalytic component 3)
- FNIP1 (folliculin interacting protein 1)
- NFIA (nuclear factor I A)
- RPS24 (ribosomal protein S24)
- KLHL24 (kelch like family member 24)
- SMYD3 (SET and MYND domain containing 3)
- FAF1 (Fas associated factor 1)
- IRF2BP2 (interferon regulatory factor 2 binding protein 2)
- SEPTIN11 (septin 11)
- TTC28 (tetratricopeptide repeat domain 28)
- PDE8A (phosphodiesterase 8A)
- CCNI (cyclin I)
- ZNF609 (zinc finger protein 609)
- GPC6 (glypican 6)
- PPP2CA (protein phosphatase 2 catalytic subunit alpha)
- GMPS (guanosine monophosphate synthase)
- MMP16 (matrix metallopeptidase 16)
- PDIA3 (protein disulfide isomerase family A member 3)
- UBE2D2 (ubiquitin conjugating enzyme E2 D2)
- MYCBP2 (MYC binding protein 2)
- FAM193A (family with sequence similarity 193 member A)
- ANKHD1 (ankyrin repeat and KH domain containing 1)
- ATF6 (activating transcription factor 6)
- BPTF (bromodomain PHD finger transcription factor)
- ZFHX3 (zinc finger homeobox 3)
- PPP1R9A (protein phosphatase 1 regulatory subunit 9A)
- MT2A (metallothionein 2A)
- SLC38A2 (solute carrier family 38 member 2)
- RLF (RLF zinc finger)
- AKAP9 (A-kinase anchoring protein 9)
- MAPK8 (mitogen-activated protein kinase 8)
- GOLGA4 (golgin A4)
- POM121C (POM121 transmembrane nucleoporin C)
- VDAC1 (voltage dependent anion channel 1)
- PIK3C2A (phosphatidylinositol-4-phosphate 3-kinase catalytic subunit type 2 alpha)
- WSB1 (WD repeat and SOCS box containing 1)
- MAML3 (mastermind like transcriptional coactivator 3)
- VPS13D (vacuolar protein sorting 13 homolog D)
- FNDC3B (fibronectin type III domain containing 3B)
- MIPOL1 (mirror-image polydactyly 1)
- HNRNPA2B1 (heterogeneous nuclear ribonucleoprotein A2/B1)
- HP1BP3 (heterochromatin protein 1 binding protein 3)

Gene list: Ivabradine (hydrochloride)_AN3 CA
Ivabradine (hydrochloride) perturbation in AN3 CA cell line (Tahoe Therapeutics)
